# BRD-K94176593_TWS-119_A375_24_h_1.11_um

Organism: Homo sapiens
Source: Harmonizome dataset LINCS L1000 CMAP Signatures of Differentially Expressed Genes for Small Molecules
Set type: small molecule perturbation
Association: gene-small molecule associations by differential expression of gene following small molecule perturbation
Measurement: gene expression by L1000 assay

Increased expression (50):
PYCARD, 1060P11.3, BEX1, NR2F1, NREP, PHLDA1, CDKN1A, MEIS1, FLRT3, SOX2, ABLIM1, RGS5, SPP1, NEFL, SNAP25, SCRG1, GAP43, GRB7, TFPI, CHGB, S100B, VWF, MTUS1, TRIB2, PCDH9,
GSDMB, NEFM, STMN2, LGALS3BP, NPDC1, SCG2, ETV1, PGAP3, OLFM1, ORAI3, BCHE, C1QB, NEAT1, GOLGA8B, RNASET2, MVP, ATP1A2, CTSA, IGFBP2, BST2, CLU, GPM6B, MINDY1, TBX2, LIMCH1

Decreased expression (55):
- ADRB2 (adrenoceptor beta 2)
- CDC25A (cell division cycle 25A)
- CDC45 (cell division cycle 45)
- CDC6 (cell division cycle 6)
- CLDN3 (claudin 3)
- CLDN4 (claudin 4)
- CYP1B1 (cytochrome P450 family 1 subfamily B member 1)
- DPT (dermatopontin)
- DSP (desmoplakin)
- EGR2 (early growth response 2)
- EZR (ezrin)
- FHL1 (four and a half LIM domains 1)
- FSTL1 (follistatin like 1)
- GAL (galanin and GMAP prepropeptide)
- GEM (GTP binding protein overexpressed in skeletal muscle)
- GREM1 (gremlin 1, DAN family BMP antagonist)
- HMGB2 (high mobility group box 2)
- ID2 (inhibitor of DNA binding 2)
- IGFBP3 (insulin like growth factor binding protein 3)
- IGKV1-5 (immunoglobulin kappa variable 1-5)
- IGKV4-1 (immunoglobulin kappa variable 4-1)
- INHBA (inhibin subunit beta A)
- INSIG1 (insulin induced gene 1)
- ITM2A (integral membrane protein 2A)
- JCHAIN (joining chain of multimeric IgA and IgM)
- KLK11 (kallikrein related peptidase 11)
- KRT6A (keratin 6A)
- KRT6B (keratin 6B)
- LAMA3 (laminin subunit alpha 3)
- LBH (LBH regulator of Wnt signaling pathway)
- LCN2 (lipocalin 2)
- LOX (lysyl oxidase)
- LRRC15 (leucine rich repeat containing 15)
- MALL (mal, T cell differentiation protein like)
- MFAP5 (microfibril associated protein 5)
- MICAL2 (microtubule associated monooxygenase, calponin and LIM domain containing 2)
- MYB (MYB proto-oncogene, transcription factor)
- NUSAP1 (nucleolar and spindle associated protein 1)
- OAT (ornithine aminotransferase)
- PFKP (phosphofructokinase, platelet)
- RANBP1 (RAN binding protein 1)
- RFC2 (replication factor C subunit 2)
- SMCO4 (single-pass membrane protein with coiled-coil domains 4)
- SPINK5 (serine peptidase inhibitor Kazal type 5)
- SQOR (sulfide quinone oxidoreductase)
- STC2 (stanniocalcin 2)
- STEAP1 (STEAP family member 1)
- TACSTD2 (tumor associated calcium signal transducer 2)
- TCF4 (transcription factor 4)
- TFAM (transcription factor A, mitochondrial)
- TFF3 (trefoil factor 3)
- TNFAIP8 (TNF alpha induced protein 8)
- TPM1 (tropomyosin 1)
- TUBB6 (tubulin beta 6 class V)
- VRK1 (VRK serine/threonine kinase 1)
